Experiment: IRX6 SIRNA T47D HUMAN GSE79586 RNASEQ UP
Species: Homo sapiens
Database: ChEA3 benchmark signatures
Content: genes that go up after a single transcription factor is knocked out, knocked down or overexpressed (GEO study)

Genes (95):
AARS1 AGO2 ALDOA ANKRD52 ARL6IP1 AVL9 BTG1 CA12 CADM1 CANX CCND1 CCNG1 CDV3 CLU CRABP2 CRKL CTSD CXCL12 CYP1B1 DCAF7 DCP2 DICER1 EEIG1 EIF1 EIF2S2
EIF5 ESR1 FHL2 FKBP4 FRS2 FTH1 FXR1 GAPDH GARS1 GXYLT1 H2AZ1 H3-3B HNRNPU HSP90AA1 HSPA5 HSPA9 HSPB1 HSPD1 ITPK1 JAK1 JPT1 KITLG KPNA2 LBR LIN28A
LY6E MAPK6 MAPRE1 MICB MORF4L1 MUC1 MYBL1 NACA NHERF1 NPEPPS NQO1 NRBP1 NRIP1 PABPC1 PARD6B PIP4K2C PLEKHB2 PLK2 PNRC2 RAB11FIP1 RAB11FIP4 RBBP7 RCN1 RNF38 RPL23A
RPL37 RPLP0 RPS2 RPS23 RPS27A RTN4 SLC3A2 SLC40A1 SLC7A5 SQSTM1 SRPRA STIP1 TMEM245 TP53I3 TWF1 UBC VDAC1 WIPI1 WWP1 ZNF778
